# Cytarabine (hydrochloride)_Panc 03.27

Organism: Homo sapiens
Source: Harmonizome dataset Tahoe Therapeutics Tahoe 100M Perturbation Atlas
Set type: drug perturbation
Association: gene-drug perturbation associations by differential expression of gene following drug perturbation
Measurement: gene expression by RNA-seq

Cytarabine (hydrochloride) perturbation in Panc 03.27 cell line (Tahoe Therapeutics)

Increased expression (100):
LAMB3, FNDC3B, NAV2, MYO6, UGCG, CCNL1, HNRNPA1, MACF1, MAP4K4, SDC4, GPRC5A, TSC22D2, FUT8, AFDN, POTEF, VEGFA, CD47, MBOAT2, CLIP4, PCBP2, MYL6, GOLGA4, NRIP1, DDIT4, LPP,
ARRDC3, ARHGAP29, SAMD4A, UBA6, PLAU, OGA, DLG1, SLMAP, TMF1, FAM3C, TPM3, AKT3, TRIO, DSPP, MEF2A, EEF1A1, PABPC1, PDE8A, MBNL2, PARD3, UBE2H, NPEPPS, RPS12, RAB6A, PHC3,
ITCH, TMOD3, KMT2E, FGD4, FXR1, FOSL1, RUNX1, FHIP1A, ZNF292, XPO1, PLPP6, MAPK1IP1L, EIF3A, TNIP1, KDM6A, ANLN, KIAA1671, PICALM, SMAD3, GBE1, RTN4, DST, YAP1, AKAP9, PNN,
PTPN14, SPATS2L, SMURF1, SEC23A, KIAA1217, ARHGEF28, RLF, ATP11B, FAM13A, PRRC2C, PTBP3, CCNY, ERBIN, P4HA1, KPNB1, RBM25, PTPRJ, ARHGEF3, BHLHE40, NDRG1, BZW1, EIF4A2, GRB10, LRRFIP1, HUWE1

Decreased expression (100):
- GAPDH (glyceraldehyde-3-phosphate dehydrogenase)
- TMSB10 (thymosin beta 10)
- UBC (ubiquitin C)
- HSPA5 (heat shock protein family A (Hsp70) member 5)
- LAMA4 (laminin subunit alpha 4)
- TPT1 (tumor protein, translationally-controlled 1)
- RPS27A (ribosomal protein S27a)
- CALM2 (calmodulin 2)
- OSMR (oncostatin M receptor)
- ZBTB20 (zinc finger and BTB domain containing 20)
- PLSCR1 (phospholipid scramblase 1)
- RPLP1 (ribosomal protein lateral stalk subunit P1)
- KRT19 (keratin 19)
- RPL31 (ribosomal protein L31)
- RPS24 (ribosomal protein S24)
- TM4SF1 (transmembrane 4 L six family member 1)
- PARP14 (poly(ADP-ribose) polymerase family member 14)
- SLC38A2 (solute carrier family 38 member 2)
- FTL (ferritin light chain)
- RPS5 (ribosomal protein S5)
- ARL6IP1 (ARL6 interacting reticulophagy regulator 1)
- H1-0 (H1.0 linker histone)
- LOC102724023 (glutamine amidotransferase class 1 domain containing 3B)
- S100A10 (S100 calcium binding protein A10)
- INTS6 (integrator complex subunit 6)
- RPL32 (ribosomal protein L32)
- NF1 (neurofibromin 1)
- CTNND1 (catenin delta 1)
- HLA-E (major histocompatibility complex, class I, E)
- RPL8 (ribosomal protein L8)
- H3-3B (H3.3 histone B)
- EIF1 (eukaryotic translation initiation factor 1)
- EFNA5 (ephrin A5)
- ACTN4 (actinin alpha 4)
- TOP2A (DNA topoisomerase II alpha)
- AHNAK (AHNAK nucleoprotein)
- RPS23 (ribosomal protein S23)
- ANXA2 (annexin A2)
- SMURF2 (SMAD specific E3 ubiquitin protein ligase 2)
- HERC4 (HECT and RLD domain containing E3 ubiquitin protein ligase 4)
- THBS1 (thrombospondin 1)
- TXNIP (thioredoxin interacting protein)
- RPS15 (ribosomal protein S15)
- CALM1 (calmodulin 1)
- ZSWIM6 (zinc finger SWIM-type containing 6)
- KRT7 (keratin 7)
- BPTF (bromodomain PHD finger transcription factor)
- SENP5 (SUMO specific peptidase 5)
- CD55 (CD55 molecule (Cromer blood group))
- RPL34 (ribosomal protein L34)
- CDK12 (cyclin dependent kinase 12)
- CTNNA1 (catenin alpha 1)
- ETV6 (ETS variant transcription factor 6)
- IFI27 (interferon alpha inducible protein 27)
- ITGA2 (integrin subunit alpha 2)
- F3 (coagulation factor III, tissue factor)
- RACK1 (receptor for activated C kinase 1)
- CLDN1 (claudin 1)
- PCLO (piccolo presynaptic cytomatrix protein)
- MYO1E (myosin IE)
- JUN (Jun proto-oncogene, AP-1 transcription factor subunit)
- EZR (ezrin)
- ARIH1 (ariadne RBR E3 ubiquitin protein ligase 1)
- RPL36AL (ribosomal protein L36a like)
- EHF (ETS homologous factor)
- EMP1 (epithelial membrane protein 1)
- ANKHD1 (ankyrin repeat and KH domain containing 1)
- REEP3 (receptor accessory protein 3)
- TUBB (tubulin beta class I)
- IMMP2L (inner mitochondrial membrane peptidase subunit 2)
- SP100 (SP100 nuclear body protein)
- WWC1 (WW and C2 domain containing 1)
- EPCAM (epithelial cell adhesion molecule)
- MX2 (MX dynamin like GTPase 2)
- RPL23 (ribosomal protein L23)
- RPS13 (ribosomal protein S13)
- PNRC1 (proline rich nuclear receptor coactivator 1)
- HLA-C (major histocompatibility complex, class I, C)
- LY6E (lymphocyte antigen 6 family member E)
- IRF2BP2 (interferon regulatory factor 2 binding protein 2)
- CD44 (CD44 molecule (IN blood group))
- FHIT (fragile histidine triad diadenosine triphosphatase)
- LMO7 (LIM domain 7)
- ARHGAP5 (Rho GTPase activating protein 5)
- IFIT3 (interferon induced protein with tetratricopeptide repeats 3)
- SLC38A1 (solute carrier family 38 member 1)
- DDX5 (DEAD-box helicase 5)
- RPL28 (ribosomal protein L28)
- TAS2R14 (taste 2 receptor member 14)
- IL1RAP (interleukin 1 receptor accessory protein)
- NCOA7 (nuclear receptor coactivator 7)
- FBXL17 (F-box and leucine rich repeat protein 17)
- HNRNPA2B1 (heterogeneous nuclear ribonucleoprotein A2/B1)
- VPS13B (vacuolar protein sorting 13 homolog B)
- ST14 (ST14 transmembrane serine protease matriptase)
- PMEPA1 (prostate transmembrane protein, androgen induced 1)
- VMP1 (vacuole membrane protein 1)
- SCLT1 (sodium channel and clathrin linker 1)
- UBASH3B (ubiquitin associated and SH3 domain containing B)
- COXFA4L3 (cytochrome c oxidase associated subunit FA4L3)
